cinchonidine-5833
Homo sapiens, Harmonizome dataset CMAP Signatures of Differentially Expressed Genes for Small Molecules

Set type: small molecule perturbation
Association: gene-small molecule associations by differential expression of gene following small molecule perturbation
Measurement: gene expression by microarray

Increased expression (100):
ABCB6, AFF4, AGPAT2, ALOXE3, AMT, ANKMY1, APC, ARHGEF2, ASAP3, ASIC3, ATP6V0A4, B9D1, BAX, BGN, BTRC, CADM1, CCL18, CCNJ, CEP68, CFLAR, CHMP6, CHRDL1, CIC, CNOT8, CORO1A,
CPT1A, CUZD1, DMC1, DNAJC16, DUSP10, FBXL15, FGF5, GABRR2, GBP1, GGT1, GIMAP5, GIT1, GNAS, GOLGA2, GPATCH2L, GPM6B, GPR27, H3C3, HDAC5, HMOX1, HOXD1, IFT122, KCNS1, KIFC3, LAMB4,
MAGEC3, MAPK8IP1, MCTP2, MOSPD3, MTERF4, MTM1, MX1, MYL4, NEB, NEK3, NRXN3, NUDT6, OAS2, PARP6, PCDHA5, PDGFB, PHKG2, PID1, PIP, PLIN2, PMS2P3, PTPRR, QKI, RIBC2, ROM1,
SAMD4A, SCML2, SCN11A, SEMA3B, SIRT4, SLC17A5, SLC25A44, SMAD5, SMAD7, SMC1A, SOX15, STS, STX3, SUGP1, SYMPK, TAGLN3, TEF, TIMM50, TNFRSF25, TSKU, TUBGCP2, WWOX, ZNF324, ZNF335, ZNF688

Decreased expression (100):
LRRC49, FAM53B, EFNA4, FBXO46, DUSP8, CFAP69, MYL5, SLC9A1, DYNC2I1, TNS2, CLCN5, TMEM242, ITPKB, SLC25A23, SUZ12P1, METTL2B, WDR76, TMEM209, NCS1, ATP13A2, RASSF8, RUSC2, CORT, LPAR6, H2AC17,
CDK5RAP2, TFRC, CLK1, SLC2A8, PAFAH1B2, OGDH, REEP4, CTDNEP1, NSMF, ZNF767P, LOC730101, WNT10B, ABHD4, ANKRD36, DNMT3B, SLC37A1, MED15, FAAP100, HIRA, JUNB, SCAMP3, OGFRL1, GFPT2, SPAG4, SEC61A2,
PPM1H, ZNF557, SLC12A8, AP1G2, TPRA1, BAP1, CTSO, DDX31, TTPAL, CUL9, STEAP4, MOB3B, RAI2, ALAS1, BOLA1, NDE1, NT5C, RANBP17, PLEKHO2, MAPKAP1, ZNF276, AAAS, MGMT, ZNF654, DFFB,
TRIM9, WWC2, PLCB3, SCAMP5, CEP112, EFHC1, TLN1, VPS37A, DNMBP, FBRS, KRT15, MXRA8, IL6, PPP2R2D, VPS33A, XAB2, APH1B, ACTR3B, STAG3L4, CHAC1, BRIP1, FKBPL, DOLK, MYO1D, PACSIN3
